BRD-K62459624_T5212475_A375_6.0_h_10.0_um
Homo sapiens, Harmonizome dataset LINCS L1000 CMAP Signatures of Differentially Expressed Genes for Small Molecules

Set type: small molecule perturbation
Association: gene-small molecule associations by differential expression of gene following small molecule perturbation
Measurement: gene expression by L1000 assay

Increased expression (196):
1060P11.3, ACKR3, ADA2, ADAM9, ADIRF, ADM, ALDOC, ALOX5AP, ATF3, BAG3, BEX4, BGN, BHLHE40, BNIP3, BNIP3L, BTG2, BTG3, CA4, CAMK2N1, CASP1, CAST, CCL4, CCN1, CCN2, CCN5,
CD163, CD69, CD93, CERS6, CHI3L1, CLIC5, COLEC12, COXFA4L2, CPA3, CPE, CRABP2, CREB3L2, CTNND1, CXCL10, CXCL11, CXCL2, CXCL8, CYP4B1, CYTIP, DDIT4, DEPP1, DIPK1A, DKK3, DNAJB1, DNAJB4,
DOK5, DSP, DUSP1, E2F2, EFEMP1, EFHD1, EGFL6, EGLN3, EGR1, EIF4G1, EIF5A, EMP1, ENO2, EPAS1, EPHX1, FAM107A, FBN2, FMOD, FOLR1, FOS, FOSB, FRZB, FTH1, FXYD6, GADD45A,
GAGE3, GAS6, GATA6, GLUL, GPRASP1, GRB7, H1-2, H2BC21, H2BC8, HILPDA, HK2, HMOX1, HPGDS, HSD17B6, HSP90AB1, HSPA1A, HSPA6, ID4, IDO1, IER5, IFI27, IGFBP5, IGL, INSIG1, IRF9,
ISG20, JCAD, JUN, JUNB, JUND, KCNJ2, KDM3A, KLF4, KLF6, KRT19, KRT23, KRT5, LDOC1, LMO3, LTBP1, MAFF, MEIS2, MMP12, MSLN, MXI1, NDRG1, NEBL, NPEPL1, NR4A1, NR4A2,
NR4A3, NRCAM, NTRK2, NUPR1, ORM1, PAPSS2, PBX1, PBX3, PCDH17, PDGFRA, PDZD2, PLD3, PLK2, PLPP3, PPP1R13B, PPP1R15A, PPP1R3C, PTGS1, PTN, PTPRC, PTPRO, RAPGEF5, RCBTB2, RGCC, RGS1,
RGS16, RNASE1, RRAD, RSAD2, S100A8, SAMSN1, SAT1, SCGB1D2, SCGB2A1, SCN3A, SEL1L3, SELENBP1, SERPINA1, SERPINB2, SFN, SHTN1, SLC27A6, SLC2A3, SOD2, SOX17, SPINT1, STC1, STK38L, STS, SULF1,
SUPV3L1, SUSD4, TCEAL2, TCF21, TEK, TF, TFAP2A, TMEM158, TNFAIP3, TRIM2, TSPAN7, TTC39A, VAMP8, VEGFA, VSIG4, VTCN1, VWF, XIST, YPEL5, ZFP36, ZFPM2

Decreased expression (159):
ACSL1, ADO, ADRB2, AMD1, ARMCX6, ATMIN, AURKA, B3GNT1, BASP1, BIRC5, CANT1, CBR3, CBX6, CCNF, CD59, CDA, CDC42, CDCA4, CDH2, CDKN3, CEMIP2, CENPA, CMTM6, CNPY2, COASY,
COG2, CORO1C, CRK, CST3, CTSH, CXCL5, CYBA, DAG1, DDX3Y, DKK1, DMAC2L, DNAAF2, DNMT3B, DUSP4, EIF4B, ELK3, ERBB3, ETNK1, EXOSC4, FABP5, FAM111A, FBXO21, G0S2, GOLT1B, GPRC5A,
GRWD1, H2AX, HLA-DPA1, HLA-DPB1, HLA-DRA, HLTF, HMG20B, HMGN3, HOXA10, HOXA5, HOXB7, HOXC6, HPGD, IGF1R, IGFBP4, IMP3, IPO5, IRS2, ITGB5, JADE1, JADE2, JPT1, KLHL9, KRT10, KRT7,
LAMC1, LASP1, LBR, LEF1, MARCKSL1, MET, MGAT2, MPZL1, MTCL1, MTF2, MYH10, NAT1, NFIB, NME4, NNMT, NNT, NPC2, NPY, NRIP1, NUP62, PCBD1, PIK3R1, PIP4K2B, PLAAT3, PLAT,
PLIN3, PLK1, POLE2, POLG2, PPARG, PRKCD, PROM1, PRPF4, QPCT, RAD23B, RCN2, REV3L, RHOBTB3, RPL27A, RPS11, RPS26, RPS4Y1, RXYLT1, SAC3D1, SC5D, SCML1, SERPINB5, SERPINE2, SF1, SFRP1,
SGPL1, SLC25A46, SLC37A4, SLIRP, SMPDL3A, SPARC, SPR, SPRY2, TACC3, TBC1D16, TCN1, TESC, TFAP2B, TFB2M, TFF1, TGFBR2, TLCD3A, TM4SF1, TNC, TPD52L1, TRAM1, TRAPPC4, TSPAN13, TWF1, UBE2G2,
UBE2S, UGCG, UGT2B28, USP22, UTP3, VEZF1, WWTR1, YTHDF2, ZCCHC24
